AD-20-AA40_10uM
Homo sapiens, Harmonizome dataset NIBR DRUG-seq U2OS MoA Box Gene Expression Profiles

Dose=10uM, Cdc2-like kinase inhibitor, CDC-like kinase-1 inhibitors targeting CLK1, CLK2, CLK4 (Novartis, 1893668)

Link: https://pubchem.ncbi.nlm.nih.gov/compound/1893668
Set type: drug perturbation
Association: gene-drug perturbation associations by differential expression of gene following drug perturbation
Measurement: gene expression by RNA-seq

Increased expression (14):
- VIM (vimentin)
- RPL18 (ribosomal protein L18)
- PRAF2 (PRA1 domain family member 2)
- RPS28 (ribosomal protein S28)
- FES (FES proto-oncogene, tyrosine kinase)
- SELENOM (selenoprotein M)
- RHOG (ras homolog family member G)
- RPS11 (ribosomal protein S11)
- DDB2 (damage specific DNA binding protein 2)
- MAGED2 (MAGE family member D2)
- HSPB1 (heat shock protein family B (small) member 1)
- RPS5 (ribosomal protein S5)
- TRAPPC1 (trafficking protein particle complex subunit 1)
- FDXR (ferredoxin reductase)

Decreased expression (35):
MCFD2, YIPF4, ZNHIT6, RPL32, HTATIP2, CHAMP1, NUP98, SLC27A1, SERP1, NIT2, CAPZA1, MAPK7, LATS2, MAGEA1, RAB27A, PYURF, PRELID3B, IER3IP1, LGALSL, RBSN, PDS5A, RPN2, NDUFAF8, MAK16, RPS12,
TMED5, LRRC37B, ITGAE, PRDX3, TDRD3, KBTBD2, RIPK2, C17orf67, TXNL4A, HIGD1A
